Silenced gene: PRR22
Species: Homo sapiens
Database: CM4AI KOLF21J CRISPRi Gene Perturbation Atlas, Harmonizome

Up-regulated genes (218):
SLC25A34, NEUROG1, FBP2, PAK5, SYNGR4, SLC22A8, ARHGAP20, LRRC25, NLRP6, CLRN1, CHMP2B, THAP2, SLAMF1, RSPH10B2, NDUFA9, WDR76, PLEKHN1, DENND6B, NLRP3, NFIX, SELPLG, PAX9, TMEM179, NFS1, MMP12,
C1orf185, OR14A2, TMIGD2, IGFBP7, H3C13, EDN3, MMP13, CABCOCO1, TMEM121, IMPG2, ARSA, GUCY2F, CSDE1, LIF, LTB4R2, TXLNB, C17orf100, TGM1, CTF1, HMGN4, SDSL, RASSF10, CORO2A, SLC34A2, LOC124900192,
LY6K, SLC22A25, PABPC1L2A, TAS2R3, TEKT5, ASB12, TRIM50, GNAQ, PRSS50, NACA2, SPATA31A6, CLDN5, CD68, HNF1B, PPP1R3A, STX16, RERGL, GYS2, HSPE1, NPFF, EPCIP, NAP1L4, TEX48, ACKR2, PNMA6A,
GATA5, ARMCX5-GPRASP2, ORM2, ZAN, CFAP47, TCF24, IL33, TSPO2, PFDN4, KMT2B, GCNT3, CD63, POLR2J, F7, BRD10, H3C14, ALDH8A1, ZAR1L, ADAT3, TMEM238L, HMX3, TAS2R4, LPA, KHDC1L, SLC17A8,
WDR1, SLC6A19, KIF4B, APOBEC3A, HARS1, PYCR1, ITPKA, TMEM71, C8orf89, ART4, ZC3H11D, OR2L3, DUSP8, AFMID, IRF5, AGBL1, TRPV5, HAPSTR2, FPR3, HNRNPUL1, FOXC2, CELF2, CHST14, DMRTB1, FRMD6,
CLEC20A, HRG, RAB41, CASQ1, ACTG1, NPIPB8, MIOX, KCNK15, BCL2A1, CRYGB, PSG3, SNCG, OLIG1, FAM181B, SLBP, DRICH1, MAD2L2, TBCA, IMPG1, EIF4A2, CCDC27, GALNT5, HDAC7, SERPIND1, DQX1,
SPMAP1, FPR1, KAT8, PDGFC, SAMD5, OCM, TCF15, ALOXE3, GC, CD8B, NR2F1, NLRP1, PIGP, AKR1C3, RPS27L, MYL4, PRPF4, GJB4, TMPRSS11E, LGI3, AWAT1, AKAP3, VN1R1, ZNF706, P2RX3,
LOC124903233, ANKRD2, KL, ZSCAN5B, NMUR1, PRICKLE4, DNAAF6, ITGB7, LYAR, BLNK, TBPL2, NCR1, NUTM2B, KRT20, UQCRB, CFAP184, CLCNKA, CA10, BCL2L15, SYT5, KCNT1, PCDHA5, CD38, S100A1, RTN4RL1,
CST11, FMOD, NANOS3, PCDHGA12, KRABD1, OR56A3, RNF216, TCF23, NUTM2D, CCDC106, RTF1, ACTL8, SULT6B1, TCF21, DCT, WDR82, PLA2G4E, FAM153A
